# Snai1 KO mouse GSE53107 sample 1448

Organism: Mus musculus
Source: Enrichr library Gene Perturbations from GEO
Set type: genes differentially expressed after knockdown, knockout, mutation or overexpression of the named gene
Resource: http://www.ncbi.nlm.nih.gov/geo/

Up-regulated or higher (388):
1110002L01Rik, 1200016E24RIK, 2410002F23Rik, 2410087M07Rik, 2610318N02Rik, 2610319H10Rik, 2610528J11Rik, 2810408I11Rik, 3000002C10Rik, 3930401B19Rik, 5830469G19Rik, 6720475J19Rik, A130012E19Rik, AA415038, Aaas, Acin1, Actb, Actn4, Acvr2b, Adgrl1, Ago2, AI413582, AI428301, AI842136, Aip,
Akt1s1, Alg3, Alpl, Ap1s1, Aplp1, Apoc1, Apoe, Arhgdia, Arhgdib, Arid1a, Ascc1, Astx5, Atic, Atp5mj, Atp6v0b, Atp6v1f, AU018740, AU019823, B2m, Bacc1, Bag6, Banf1, Bbln, Bcam, Bcat2,
Bcl7b, Bmyc, Bptf, Brd2, Brd4, Bsg, Btg2, C030013E06Rik, Ca4, Cacnb3, Cad, Capns1, Capzb, Carm1, Ccdc59, Ccl2, Cd68, Cd99, Cdc34, Cdkn1a, Cenpe, Cenpm, Cfl1, Chd4, Chlsn,
Cited1, Clcn2, Cldn4, Cldn6, Clybl, Cnpy3, Commd4, Cope, Coro1b, Cox6b2, Crabp1, Crabp2, Crip1, Crip2, Csnk1g2, Csnk2b, Csrp1, Cst3, Ctcf, Ctxn1, Cuta, Cxxc5, Cyb5r3, Cyba, Cyth2,
D19Ertd409e, Dab2ip, Dancr, Ddx41, Deaf1, Def6, Dohh, Dpp9, Drap1, Dynlrb1, E430024C06RIK, Eefsec, Eif5a, Elof1, Enkd1, Epop, Erg28, Ergic3, Esf1, Exoc3l, Exosc5, F630007L15Rik, Fam222b, Fam98c, Fastk,
Fdx2, Fgf17, Fkbp2, Fkbp8, Flna, Flot2, Fpgs, Frmd8, Fuom, Fxr2, Gabarap, Gan, Gap43, Gapdh, Get3, Gigyf1, Gipc1, Git1, Glrx, Gm2606, Gm5879, Gm8096, Gna15, Gnai2, Gng3,
Gngt2, Gnptg, Gps2, Grb7, Gstm2, Gstm6, Gtse1, H2ac23, H2bc13, Hadha, Hcfc1, Hmga1b, Hmgb1l, Hmox1, Hras, Hsp90ab1, Hspbp1, Ifitm2, Ifitm3, Igfbp2, Ina, Rif1, Irs2, Isyna1, Josd2,
Junb, Kat2a, Khsrp, Kif5b, Klf5, Krt8, Lamtor4, Ldb1, Lgals9, Lin37, LOC100040645, LOC100047604, LOC100503146, Lrp6, Lsm2, Ltbp4, Ly6e, Macroh2a1, Malat1, Mbd3, Mcee, Mdk, Mea1, Med27, Mettl1,
Mid1ip1, Mir1949, Mirg, Mlf2, Mmp17, Mpst, Mpv17l2, Mrpl27, Mrpl36, Mrpl4, Mrps21, Mta2, Mybbp1a, Myl6, Myl9, Mylpf, Nabp2, Nanog, Ncln, Ndufa3, Ndufaf2, Ndufb4c, Nfkbid, Nle1, Nme4,
Nnat, Nop2, Npm3-ps1, Nr1h2, Nt5dc2, Nubp1, Nudt8, Nupr1, Oasl2, Otub1, Ovca2, Pakap, Pcbp4, Pcdh1, Pcgf1, Pdap1, Pemt, Pex14, Pfdn1, Pfkl, Pfn1, Pgap2, Phf12, Phlda1, Phpt1,
Pi4k2a, Pim1, Pim2, Pimreg, Pkm, Pla2g1b, Pld3, Plekhj1, Pltp, Pmm1, Pold2, Pold4, Polr1h, Pou5f1, Ppdpf, Ppm1j, Ppp1r11, Ppp1r14a, Ppp1r15a, Ppp1r35, Ppp4c, Ppp5c, Ppp6r1, Praf2, Prmt5,
Psg28, Psmb7, Psme2, Ptk7, Ptpn21, Rab25, Rab4b, Rabac1, Rad23a, Ralbp1, Ralgds, Rbm38, Rnd2, Rnf167, Rnf208, Rnf5, Rpp25, Rras, Rrp1, Rrp9, Ruvbl2, S100a11, Samd1, Sars2, Sart3,
Sbno1, Sec31a, Selenow, Sesn2, Sfn, Shb, Sigmar1, Slc16a3, Slc1a5, Slc29a1, Slc4a2, Slc75a1, Smarca4, Smarcc1, Smc2, Smg7, Smn1, Smtn, Snhg12, Snord104, Snrpn, Snta1, Speer1h, Spen, Sqstm1,
Srm, Srrm2, Ssr2, Ssxb1, Stap2, Stard10, STRA13, Swi5, Tcf3, Tcof1, Tead2, Tecr, Tfpt, Tgif1, Timeless, Tle5, Tmc4, Tmem234, Tmem9, Tmem97, Tomm40, Tpgs1, Trappc1, Trh, Trim71,
Trmt112, Tst, Ttc1, Tuba3b, Tubb2a-ps2, Txn2, Txndc12, Ube2c, Ube2m, Ube2o, Ubn1, Ubqln4, Uchl1, Upf1, Usp10, Usp5, Utf1, Vac14, Vamp8, Vars1, Vat1, Vps25, Vps72, Wbp1, Wbp2,
Wdr83os, Xpnpep3, Zbtb12, Zc3h13, Zc3h18, Zcchc3, Zfp428, Zfp568, Zfp687, Zfp934, Zfp988, Zmat5, Znhit1

Down-regulated or lower (212):
Mctp2, Osbpl11, Ttpa, Zfp119a, Slc25a14, Kbtbd8, Ube2q2, Hars2, Doc2a, Cbfb, Kyat3, Mios, Sec23ip, Tmx1, Spta1, Arfip1, Gmds, Bbs10, Spata7, Gpsm2, Brwd3, Zfp748, Pros1, Zfp472, Flrt2,
Gm4596, Col5a2, Myb, Mtmr6, Zfp654, Meioc, Serpinb2, Thap12, Skil, Zfp955a, Ifi202b, Slc35a1, Pwwp3b, Rundc3b, Elp4, Depdc7, Dcun1d4, Bcdin3d, Mphosph8, Lclat1, Efcab7, LOC100504128, Bivm, Itpripl2, Sertad4,
Wdhd1, Socs5, Arglu1, Agtr2, Mcf2, 2310076G05Rik, Gm10401, Acsl3, Ccnb1ip1, Mmp13, AU016916, 5730437C12Rik, Syap1, Ndc1, Bard1, Psma8, Sec24d, Ugdh, Ccne2, Arl5b, Phtf2, Ctnnal1, Usp9x, Rsph4a, Smarca1,
Procr, Man2a1, 4932433N03Rik, Kpna3, 3110001I22RIK, Gask1b, Tent2, Ereg, Ctsk, Mme, C9orf72, Ptgr3, Gm7536, Pcmtd2, Xpo1, Dpy19l4, Tes3-ps, Tek, Stag2, Stk26, Snip1, Kbtbd7, Vgll3, Cenpc1, Kctd12,
Sp3, Tbc1d19, Grem2, Dnaaf4, Ythdf3, Phldb2, Rsbn1, Slc39a10, Ngly1, Cyp39a1, LOC100505062, Zfp953, Trmt10a, Ackr3, Chchd2l2, Ccnj, Plce1, Otud4, Dusp6, Dtwd2, Chordc1, Rnf217, Fbxo45, Nup58, Smim13,
Bmi1, Gem, Mkx, Fbxo25, Cast, Slc25a40, Septin10, Ppil4, Rhoq, Tfpi2, Ugp2, Mier3, Zfp959, Acsl4, Fubp3, Ifit2, Thbs2, AU044157, Ddx43, Oga, Mael, Stx12, Slc36a4, Zfp954, Ufl1,
Prpf4b, Nap1l2, A630072M18Rik, LOC100504837, Esyt2, 2900054C01Rik, B230325K18Rik, Pi4k2b, Zmym6, Postn, Bclaf3, Ccn3, Zfp994, Kdm1b, Tigd2, Orc4, Fam217b, AI503301, Mmp3, Gna14, Vegfc, Pm20d2, Gm10336, Nedd1, Gm4924,
Snhg14, Itpr1, Crnkl1, Shroom4, Spdyaos, Zbtb41, Dr1, Wdr7, C330006P03Rik, Tmem45a, Zfp58, D030002E05Rik, Ctxnd1, Il1rl1, AI450353, Rars2, Ptp4a1, Rab30, Wipf1, Zfp758, Zmym2, Akirin1, Pdgfc, Spast, Cdk8,
Tasor, Orc2, Cenpi, Accsl, Abcb1a, Ccnl1, Ccp110, Itfg1, Slc30a9, Sumf1, F3, Irf6

Study: GSE53107
